Gene set: MGS1446 Murine quad growth hormone treated v untreated GSE14710
Species: Mus musculus
Database: Enrichr library SysMyo Muscle Gene Sets
Study: GSE14710
Set type: genes differentially expressed in disease samples or models against controls
Resource: http://sys-myo.rhcloud.com/

Down-regulated or lower (131):
- Cxxc5 (CXXC finger 5)
- Tkt (transketolase)
- Mfng (MFNG O-fucosylpeptide 3-beta-N-acetylglucosaminyltransferase)
- Marcks (myristoylated alanine rich protein kinase C substrate)
- Apoc1 (apolipoprotein C-I)
- Snrpn (small nuclear ribonucleoprotein N)
- Mypop (Myb-related transcription factor, partner of profilin)
- Agpat1 (1-acylglycerol-3-phosphate O-acyltransferase 1)
- Maged1 (MAGE family member D1)
- Itpripl2 (inositol 1,4,5-triphosphate receptor interacting protein-like 2)
- Lmo2 (LIM domain only 2)
- Bpnt1 (3'(2'), 5'-bisphosphate nucleotidase 1)
- Tmem126b (transmembrane protein 126B)
- 9330159F19Rik (RIKEN cDNA 9330159F19 gene)
- Cd209g (CD209g antigen)
- Pparg (peroxisome proliferator activated receptor gamma)
- Adrb3 (adrenergic receptor, beta 3)
- Lrrn4cl (LRRN4 C-terminal like)
- Sod3 (superoxide dismutase 3, extracellular)
- Enpp5 (ectonucleotide pyrophosphatase/phosphodiesterase 5)
- Vasp (vasodilator-stimulated phosphoprotein)
- Negr1 (neuronal growth regulator 1)
- Uqcr10 (ubiquinol-cytochrome c reductase, complex III subunit X)
- Tmem120a (transmembrane protein 120A)
- Prkra (protein kinase, interferon inducible double stranded RNA dependent activator)
- Gask1b (golgi associated kinase 1B)
- Ksr1 (kinase suppressor of ras 1)
- Lgals12 (lectin, galactose binding, soluble 12)
- Med19 (mediator complex subunit 19)
- Rad1 (RAD1 checkpoint DNA exonuclease)
- Slc16a10 (solute carrier family 16 (monocarboxylic acid transporters), member 10)
- Arxes2 (adipocyte-related X-chromosome expressed sequence 2)
- Ky (kyphoscoliosis peptidase)
- Ddah2 (DDAH family member 2, ADMA independent)
- Thrsp (thyroid hormone responsive)
- Stk26 (serine/threonine kinase 26)
- Ferry3 (FERRY endosomal RAB5 effector complex subunit 3)
- Atf5 (activating transcription factor 5)
- Tmem106c (transmembrane protein 106C)
- Aplnr (apelin receptor)
- Sertad4 (SERTA domain containing 4)
- Tspan7 (tetraspanin 7)
- Elovl6 (ELOVL fatty acid elongase 6)
- Prxl2c (peroxiredoxin like 2C)
- Ppargc1b (peroxisome proliferative activated receptor, gamma, coactivator 1 beta)
- Myct1 (myc target 1)
- Mmd (monocyte to macrophage differentiation-associated)
- Fasn (fatty acid synthase)
- Spr (sepiapterin reductase)
- Mrgprf (MAS-related GPR, member F)
- Ebf3 (early B cell factor 3)
- Mapre3 (microtubule-associated protein, RP/EB family, member 3)
- Galk2 (galactokinase 2)
- Tspan13 (tetraspanin 13)
- Ca3 (carbonic anhydrase 3)
- Elk3 (ETS transcription factor ELK3)
- Agpat2 (1-acylglycerol-3-phosphate O-acyltransferase 2)
- Ddit4l (DNA-damage-inducible transcript 4-like)
- Acsl5 (acyl-CoA synthetase long-chain family member 5)
- Ptpra (protein tyrosine phosphatase receptor type A)
- Lmod3 (leiomodin 3 (fetal))
- Sub1 (SUB1 homolog, transcriptional regulator)
- Tmem232 (transmembrane protein 232)
- Retnla (resistin like alpha)
- Zfp354b (zinc finger protein 354B)
- Spg21 (SPG21, maspardin)
- Cd1d1 (CD1d1 antigen)
- Efhd1 (EF hand domain containing 1)
- Hpgd (hydroxyprostaglandin dehydrogenase 15 (NAD))
- Mcpt4 (mast cell protease 4)
- Cd248 (CD248 antigen, endosialin)
- Phlda3 (pleckstrin homology like domain, family A, member 3)
- Fgf18 (fibroblast growth factor 18)
- Oaf (out at first homolog)
- Prkaca (protein kinase, cAMP dependent, catalytic, alpha)
- Kctd12 (potassium channel tetramerisation domain containing 12)
- Thy1 (thymus cell antigen 1, theta)
- Ccdc69 (coiled-coil domain containing 69)
- Snx7 (sorting nexin 7)
- Acaca (acetyl-Coenzyme A carboxylase alpha)
- Cdkn2c (cyclin dependent kinase inhibitor 2C)
- Cxcr4 (C-X-C motif chemokine receptor 4)
- Bnip3l (BCL2/adenovirus E1B interacting protein 3-like)
- Fzd7 (frizzled class receptor 7)
- Cebpa (CCAAT/enhancer binding protein alpha)
- Clec4a3 (C-type lectin domain family 4, member a3)
- Ppp1r27 (protein phosphatase 1, regulatory subunit 27)
- Acbd4 (acyl-Coenzyme A binding domain containing 4)
- Vgll3 (vestigial like family member 3)
- Tmem204 (transmembrane protein 204)
- Folr2 (folate receptor beta)
- Trarg1 (trafficking regulator of GLUT4 (SLC2A4) 1)
- Amacr (alpha-methylacyl-CoA racemase)
- Cidec (cell death-inducing DFFA-like effector c)
- Fam117a (family with sequence similarity 117, member A)
- Apbb2 (amyloid beta precursor protein binding family B member 2)
- Nr1d1 (nuclear receptor subfamily 1, group D, member 1)
- Efna1 (ephrin A1)
- F3 (coagulation factor III, tissue factor)
- Dgat2 (diacylglycerol O-acyltransferase 2)
- Fcgrt (Fc fragment of IgG receptor and transporter)
- Dhrs7 (dehydrogenase/reductase 7)
- Trim8 (tripartite motif-containing 8)
- Dusp10 (dual specificity phosphatase 10)
- Mrm2 (mitochondrial rRNA methyltransferase 2)
- Mndal (myeloid nuclear differentiation antigen like)
- Dyrk1b (dual-specificity tyrosine phosphorylation regulated kinase 1b)
- Plekho1 (pleckstrin homology domain containing O1)
- Ube2d-ps (ubiquitin-conjugating enzyme E2D, pseudogene)
- Cd48 (CD48 antigen)
- Pf4 (platelet factor 4)
- Pde3b (phosphodiesterase 3B, cGMP-inhibited)
- Adipoq (adiponectin, C1Q and collagen domain containing)
- Il10rb (interleukin 10 receptor, beta)
- Kcnj11 (potassium inwardly rectifying channel, subfamily J, member 11)
- Lasp1 (LIM and SH3 protein 1)
- Tmem45b (transmembrane protein 45b)
- Ppp2r1b (protein phosphatase 2, regulatory subunit A, beta)
- Rilpl2 (Rab interacting lysosomal protein-like 2)
- Psat1 (phosphoserine aminotransferase 1)
- Id1 (inhibitor of DNA binding 1, HLH protein)
- Tmt1a (thiol methyltransferase 1A1)
- Csrp1 (cysteine and glycine-rich protein 1)
- Cdo1 (cysteine dioxygenase 1, cytosolic)
- Cpxm1 (carboxypeptidase X, M14 family member 1)
- Slc16a3 (solute carrier family 16 (monocarboxylic acid transporters), member 3)
- Cmtm3 (CKLF-like MARVEL transmembrane domain containing 3)
- Chst1 (carbohydrate sulfotransferase 1)
- Gypc (glycophorin C)
- Pygl (liver glycogen phosphorylase)
- Plxnd1 (plexin D1)
